LJP006 HS578T 24H-AZD-8055-0.12
Homo sapiens, Enrichr library LINCS L1000 Chem Pert

Set type: genes differentially expressed after treatment with a drug or compound
Resource: https://clue.io/

Up-regulated or higher (66):
- ADAM28 (ADAM metallopeptidase domain 28)
- ADIRF (adipogenesis regulatory factor)
- AHNAK2 (AHNAK nucleoprotein 2)
- ANGPTL2 (angiopoietin like 2)
- ANKRD36B (ankyrin repeat domain 36B)
- CCN2 (cellular communication network factor 2)
- CCND1 (cyclin D1)
- CD8A (CD8 subunit alpha)
- CDK19 (cyclin dependent kinase 19)
- CHI3L1 (chitinase 3 like 1)
- CLEC2B (C-type lectin domain family 2 member B)
- CX3CR1 (C-X3-C motif chemokine receptor 1)
- DKK1 (dickkopf Wnt signaling pathway inhibitor 1)
- DLK1 (delta like non-canonical Notch ligand 1)
- DOK5 (docking protein 5)
- DSP (desmoplakin)
- DUSP4 (dual specificity phosphatase 4)
- F13A1 (coagulation factor XIII A chain)
- F2R (coagulation factor II thrombin receptor)
- FEZ2 (fasciculation and elongation protein zeta 2)
- FOSB (FosB proto-oncogene, AP-1 transcription factor subunit)
- FST (follistatin)
- GAB2 (GRB2 associated binding protein 2)
- GNLY (granulysin)
- GSE1 (Gse1 coiled-coil protein)
- GZMA (granzyme A)
- GZMH (granzyme H)
- HOXD1 (homeobox D1)
- IGFBP4 (insulin like growth factor binding protein 4)
- IRS2 (insulin receptor substrate 2)
- KCTD12 (potassium channel tetramerization domain containing 12)
- KHDRBS3 (KH RNA binding domain containing, signal transduction associated 3)
- KLF10 (KLF transcription factor 10)
- KRT19 (keratin 19)
- LOC100505650
- LYRM1 (LYR motif containing 1)
- MAFF (MAF bZIP transcription factor F)
- MFAP5 (microfibril associated protein 5)
- MSLN (mesothelin)
- MXRA7 (matrix remodeling associated 7)
- NFATC4 (nuclear factor of activated T cells 4)
- NINJ2 (ninjurin 2)
- NKG7 (natural killer cell granule protein 7)
- NPIPB3 (nuclear pore complex interacting protein family member B3)
- NPTX2 (neuronal pentraxin 2)
- PAEP (progestagen associated endometrial protein)
- PDE9A (phosphodiesterase 9A)
- PDZD2 (PDZ domain containing 2)
- PEG3 (paternally expressed 3)
- PRF1 (perforin 1)
- PRKCQ (protein kinase C theta)
- PTPRO (protein tyrosine phosphatase receptor type O)
- RBP1 (retinol binding protein 1)
- SERPINF1 (serpin family F member 1)
- SKAP2 (src kinase associated phosphoprotein 2)
- SPON2 (spondin 2)
- STAP2 (signal transducing adaptor family member 2)
- SYNE3 (spectrin repeat containing nuclear envelope family member 3)
- TFPI2 (tissue factor pathway inhibitor 2)
- TPP1 (tripeptidyl peptidase 1)
- TSPAN5 (tetraspanin 5)
- VCAN (versican)
- WDR13 (WD repeat domain 13)
- WEE1 (WEE1 G2 checkpoint kinase)
- YPEL1 (yippee like 1)
- ZNF185 (zinc finger protein 185 with LIM domain)

Down-regulated or lower (72):
RPN2, COL5A1, SLC16A3, GSTP1, SEC23B, MCM5, RRM2, CSRP2, MLLT11, DDIT4, RARRES1, AK4, EIF4EBP1, MCM10, SKP2, MYCBP, PCLAF, IDH1, PGD, PSAT1, ASNS, PRDX1, MCAM, MCM2, SLC31A1,
PGK1, PHGDH, PKIA, EDEM1, UGDH, PCNA, TUBG1, CCNE2, WNT5A, CD44, YWHAB, DTL, ALDH1A1, LEF1, AKR1B10, JCHAIN, FEN1, PLOD2, ASPH, LYZ, CDC6, HAT1, SDF2L1, PPP1R3C, CYB5A,
DUOX2, FKBP14, TMEM47, HSPA5, MARS1, NME1, MYBL2, BNIP3, PEX11A, LRRC59, ENO1, EMP3, EIF5A, GSTM3, SLPI, AARS1, FOXF1, HMGCS1, CTSB, TARS1, YWHAE, SNRPB
